# metformin DB00331 mouse GSE35961 sample 3308

Organism: Mus musculus
Source: Enrichr library Drug Perturbations from GEO
Set type: genes differentially expressed after treatment with a drug or compound
Resource: http://www.ncbi.nlm.nih.gov/geo/

Up-regulated or higher (314):
1200015M12Rik, 3000002C10Rik, 3930401B19Rik, A130040M12Rik, Abcb11, Abcb4, Acsl5, Adi1, Agmo, Agt, Ahsg, Alad, Ambp, Ang, Anxa5, Apcs, Apoa4, Apoa5, Apoc4, Apom, Aqp9, Asns, Atf5, Atox1, Atp5f1b,
Atp5f1d, Atp5mf, Atp5mj, Atp5pb, Atp5pd, Atp6v0c, Bag1, C4b, C4bp, C9, Cald1, Calr, Ccnd1, Cdh1, Cdipt, Cers2, Ces1c, Cfi, Chchd10, Cks1b, Cldn2, Clu, Comt, Cox19, Cox4i1,
Cox5a, Cox6a1, Cox6b1, Cox7a2, Cp, Cps1, Crip2, Crot, Cs, Ctsl, Cyc1, Cyp2a12, Cyp2a5, Cyp2b9, Cyp2c37, Cyp2c38, Cyp2c50, Cyp2c68, Cyp2d10, Cyp2d26, Cyp39a1, Cyp3a44, Cyp4a10, Cyp4a14, Cyp4a31,
Dbi, Ddt, Crp, Dpyd, Dsp, Eci2, Ecm1, Edf1, Eef1b2, Ei24, Eif3i, Eif4ebp1, Eif5, Eif5a, Elob, Elovl2, Elovl5, Eno1b, Enpep, Ero1a, F5, F9, Fabp2, Fads1, Fads2,
Fbp1, Fga, Fgb, Fgg, Fgl1, Fkbp1a, Fmo3, Fmo5, Fn1, Fth1, Gapdh, Gars1, Gcsh, Gjb2, Gldc, Glud1, Cycs, Gm10221, Gm12191, Gm12508, Gm13430, Gm16374, GM19420, Gm3150, Gm4076,
Gm5526, Gm6402, Gm6788, Gng5, Gpi1, Grn, Gss, Gsta1, Gstm1, Gstm2, Gstm3, Gulo, H1f2, H2-Q10, H6pd, Hax1, Hba-a2, Hbb-b1, Hpx, Hsd3b7, Hspa5, Igfbp1, Igfbp2, Igfbp4, Inhca,
Insig2, Itih2, Itih3, Itih4, Kdelr1, Khk, Kng1, Kpna2, Krt18, Krt8, Lamp1, Lcn2, Ldha, Lgals9, LOC100503055, LOC630855, Lrg1, Lrrc59, Ly6d, Manf, Mat2a, Mcfd2, Mdh2, Mettl9, Mif,
Morf4l2, Mrpl12, Mt1, Mt2, Mtres1, Nckap1, Ndufa1, Ndufa12, Ndufa2, Ndufa8, Ndufb9, Ndufc1, Ndufs5, Ndufs6, Ndufs8, Ndufv3, Neat1, Nherf1, Nlrp12, Nme1, Nme2, Nnmt, Nupr1, Oaz1, Odc1,
Orm1, Osgin1, P4hb, Pam16, Paqr9, Pcbd1, Pcbp1, Pdcd5, Pebp1, Pgk1, Phb2, Pla2g12b, Plin2, Pnp, Pnpla7, Polr2l, Ppa1, Ppia, Ppib, Ppp2r1a, Prdx1, Psmd8, Pzp2, Qdpr, Rdh7,
Rdh9, Reep6, Retreg1, Rgn, Rnase4, Rnf128, Rpl11, Rpl13, Rpl13a, Rpl17-ps9, Rpl23a, Rpl27a, Rpl28, Rpl31-ps17, Rpl36, Rpl36al, Rpl36a, Rpl37rt, Rpl38, Rpl39, Rpl7a, Rplp1, Rplp2, Rps10, Rps11, Rps20,
Rps27l, Rps29, Rps5, S100a10, S100a11, Samm50, Sdc1, Sec61b, Serpina10, Serpina3m, Serpina3n, Serpina7, Serpinf2, Serping1, Spp1, Slc16a1, Slc22a1, Slc25a1, Slc25a39, Slc2a2, Slc35g1, Slc39a4, Slc6a13, Snhg8, Sod1,
Spp2, Sprr1a, Sqle, Sqstm1, Srebf1, Ssr3, Stard10, Sult1a1, Sult1e1, Taf9-ps, Tfr2, Tgm2, Timm23, Tkt, Tmem147, Tmem176b, Tmem37, Tmem41a, Tmprss6, Tmt1b, Tomm6, Tpi1, Trf, Tuba1b, Tuba4a,
Tubb2a, Txndc12, Txndc5, Ubb-ps, Ufc1, Ugp2, Uqcr10, Uqcrb, Uqcrh, Urah, Vamp8, Vtn, Xbp1

Down-regulated or lower (286):
H3f3b, Mfsd2a, Eef1a1, H4c3, 4633401B06Rik, E430024C06RIK, Pcna, Aadac, Cth, Psma4, Acaa1a, Cat, Gm8225, Srsf5, Atraid, Enc1, Serinc1, Ctsd, Mup3, E030016H06Rik, Atp6v0d2, Lgals1, Eif4a1, Acot1, Ahcy,
Lum, Ctss, Acat1, Zfp36l1, Gpcpd1, Cyp2d9, Errfi1, Col3a1, Gabarapl1, Aox1, Ghr, Pabpc1, Naca, Bhlhe40, Cfhr1, Gm7969, Fdps, Tob1, Mup2, Clec7a, Saa4, Ugt2b5, Rheb, G0s2, Psma2,
Abcg5, Azgp1, Rps2, C1qbp, Apoe, C8g, Hsd17b10, Pipox, Hebp1, Hsd17b12, Coq10b, Rps14, Morf4l1, Zfp36, Hadhb, BC094435, Rnf125, Rhob, Adtrp, Upb1, Itm2b, Cyp2c54, Hpd, Gpnmb, Alas1,
Ednrb, Laptm4a, Rpl3, Gstt2, Orm2, Hsd11b1, Lgals3, Sult2a8, Akr1c6, Acot3, Fbf1, Fabp7, Npc2, Mmp12, Ugt2b36, Cyp3a11, Ttr, Ctsb, Ca2, Slc27a2, Ugt2b34, Hacl1, Igfbp7, Arg1, Akr1c12,
Pex11a, Rida, Saa1, Dhrs4, Hsd3b5, Rpl6, Ccn2, Psmb7, Fh1, Dcn, Ccs, Ephx1, Pon1, Selenbp1, Tmsb4x, H2bc4, Cyp2f2, Mug1, Scd1, Acsm1, GM3601, Mup7, Hamp, Akr1c14, Ttpa,
Lpin1, Mug3-ps, Glul, Fdx1, Ugt3a2, Rnaset2a, Ttc36, Kyat3, Klf15, Gstz1, Ubc, Lyz1, Cyp2c70, Nat8, Lcp1, C8b, Oat, Sult2a2, Psma3, Sumo1, Ca3, Ppm1k, Tat, Ces1f, Ptp4a1,
C1qc, Echs1, Tsc22d1, Hsp90b1, Pdk4, Cyba, Acad11, Acadm, Abcc2, Cd52, Cyp4a12a, Apol7a, Psma5, Actg1, Abcc4, St3gal5, Sgk1, AW112010, C8a, Pgrmc1, Gjb1, Cyp2j5, Trp53inp1, Sds, Mdh1,
Aldh1a7, Plk3, Serpina1c, Pxmp2, Acsl1, C9orf72, Txnip, Aass, H2bc13, Ccnl1, Slc38a4, Cyp3a41b, Cd68, Uox, Keg1, Acaa2, Vim, Pim3, G6pc1, Rpl7, Cd36, Cmbl, C1qb, Bgn, Clk1,
Cyp3a25, Apoa2, Cyb5a, Aox3, Ces1g, Ncoa4-ps, Morf4l1-ps1, Ugt2b1, Mpeg1, Hamp2, Serpina1b, B2m, Ces3b, Psap, Coxfa4, Mtarc1, Ces2c, Dio1, Gm10268, Noct, Retsat, Lpl, Chpt1, Ces1d, Cst3,
Dusp1, Lilrb4a, Etnppl, Ephx2, Adh4, 1200016E24RIK, Ubd, Slco1a1, Pck1, Anxa1, Apoc3, Ppp1r3g, Apoh, Lyz2, Cebpb, Saa2, Alb, Ces2a, Rarres1, Pfn1, Ctnnb1, Cyp7b1, Tyrobp, Bhmt, Got1,
Cd5l, Cox6c, H2ac18, Slco1b2, 5330406M23Rik, Eif4a2, Elovl3, LOC100048884, Aldh3a2, Etfa, GM20253, Slc27a5, Gadd45g, Lgmn, Cyp2c29, Rab30, Phyh, Fabp5, Itgb2, Bnip3, Nudt7, Akr1a1, Ube2v2, Pbld1, Ugt2b35,
Mup10, Csf1r, Gnmt, Cd74, Igf1, Ghitm, Upp2, Herpud1, C6, Cpt1a, Ugt1a10

Study: GSE35961
